Organism: Homo sapiens
Source: Harmonizome dataset CM4AI KOLF21J CRISPRi Gene Perturbation Atlas
Set type: gene perturbation
Association: gene-gene perturbation associations by differential expression of gene A following perturbation of gene B
Measurement: gene expression by RNA-seq

Increased expression (249):
FETUB, HSD17B13, MYH7, FGR, OR6F1, C8orf74, PARVG, TEKT3, CNTN3, LRRC74A, ABHD15, MEOX2, BHLHE40, BAAT, BIN2, DGCR6, MTNR1B, TNFRSF11B, GARIN6, WDR87, TEX46, PRSS22, SLA, SPDYC, MEIOSIN,
KDELR3, FBXL8, LCLAT1, GPR55, DRICH1, DMRTC1B, TRPC6, CD1C, HGF, RAX, ZEB2, SPINK6, MRPL53, TM4SF20, CD200R1L, CSTL1, LYVE1, GDNF, RASSF6, MYO1G, OR2B11, PODNL1, NMUR1, ABCA4, ARHGEF26,
FAM9C, STAP1, PMCH, PTK6, MUC22, MPPE1, TUBB8, TAS2R1, OR1L8, LRRC10B, GLRA3, RGPD6, DLX4, GMCL2, SPINK14, SHE, SCG2, TMEM276-ZFTRAF1, ST6GALNAC2, PNLIPRP1, TNFSF8, ASB5, GC, CSAG2, HNF1B,
PTH, ADIG, AVPR1B, H1-1, CIAO3, ACKR5, MYMK, H2BW2, TEX13C, CHCT1, ITPRID1, CFAP97D1, DUSP29, VXN, SAA1, PRR18, DDX60L, GPR160, LIPK, OR2A2, DDX43, ISM2, TBX20, LURAP1, FOLR1,
KLHL33, PTPRQ, CLEC3A, KCNT1, TBX5, AWAT1, DMBX1, MSX1, NR1I3, SLC22A25, CUL5, THPO, NAPSA, FOSB, RESP18, CXCR6, CXCR2, CAMK2A, HPD, AKNAD1, HKDC1, ABL1, PAGE4, HUS1B, KCNS1,
TESPA1, CST7, PCDHGB4, SPZ1, GNA15, GAB4, CYP8B1, EDN3, EDN1, DNAH12, CEBPE, CDC20B, POU2AF1, TTC9B, KCNK3, PRSS37, NT5C1A, NCR3, RGS4, SLC25A31, C1orf105, RAB6C, TM4SF19, WNT10B, LMX1B,
DLX1, GSTA5, FCRLB, LTA4H, RGCC, ITGAL, P2RX2, PATE4, SIRPG, CHRNA6, ITGB8, RBM20, CLEC9A, CRTAM, EN1, TBX18, TEX35, GNB2, SYTL4, GRAPL, MAPK8IP2, RTN4RL1, CHAD, FGF17, ANGPTL5,
HMBOX1, CDCP2, SOST, GPT, AMPD1, DBH, TWIST1, IL17B, POLE, OXER1, OR4M2, ACTR3C, PDCD1, FZD1, PRRX1, ECM1, CARD9, PSORS1C1, ARFGEF3, SP140, ANKRD63, SATB2, JAKMIP2, SLC2A3, CDH4,
MTMR6, DOK3, CYP2B6, ZNF621, SLC16A10, CYP2F1, OR56A3, C10orf105, PMS1, SREBF1, IFRD1, NALF1, PIAS2, HMGCL, SLC7A8, ATG4B, MMP16, DET1, SAMD4B, LMLN, RPS27, SLC25A27, JRK, ATF7IP2, CPE,
LDAF1, GAREM1, FRAT2, NAA40, SSH2, BSDC1, ZNF888, GOLT1A, FOXL2, CRACD, TDRP, MYOZ3, RBP7, C11orf68, ZNHIT1, TOX, POLR2J3, SUPT16H, MBOAT2, BTG1, PPT2, PHTF2, LSS, TENT5C

Decreased expression (118):
SEMA3C, MEDAG, TAPBPL, LRRC37A, TMEM191C, COLEC11, NKAIN4, TP73, SUSD2, ANXA9, ADGRG1, APOA1, RPL10, NAGLU, ZBTB16, PADI2, CYP3A43, ASL, RERGL, CTNND1, KIF26A, ADIRF, RNF40, CABIN1, IER2,
OSR2, ACTG2, AP2M1, RFPL3, TRPV2, WDR5B, BBS2, IFT140, SLC37A2, TMSB15C, SPN, ABCC3, ASTE1, SNX31, BHMT, SPIB, ALX4, C1orf202, RBPJL, ZEB1, ILDR1, H2AC8, COL9A3, C2orf72, H2AZ1,
TYMP, IDI2, SNX33, SCN1B, SLC17A6, TRIM28, ASIC1, RPS24, ODC1, C22orf15, PHC1, TNS1-AS1, LPIN1, ETV3L, IKBIP, PCIF1, DISP2, TOX4, TSLP, AIG1, TRANK1, TMEM70, LEMD2, LYSMD2, ARMCX2,
NUDT16L1, TMEM161B, PPP1R15A, DTYMK, AGPAT2, TMEFF1, BRD7, VMA21, TXN2, ACTR8, SYCE1L, GSR, ASPHD1, HEATR3, RPS9, ACLY, CAPN2, KREMEN2, BAG2, R3HCC1, TMBIM6, LIG1, ENTPD2, SLC24A3, MYL6B,
PLA2G7, MPG, DEPDC7, ABCB10, MED13, ANTKMT, RAD21L1, RACK1, CHEK1, CENPO, DHRS13, CPLX2, ATG9A, METTL15, HSD17B11, PDPN, ACYP1, LGALS3

Gene set: GPRIN2
G protein regulated inducer of neurite outgrowth 2.  (NCBI Entrez Gene Database, 9721)
